# Cyclophosphamide B16F10 tumors in C57BL-6 mice GSE71491

Organism: Mus musculus
Source: Enrichr library RNA-Seq Disease Gene and Drug Signatures from GEO
Set type: genes differentially expressed between conditions of a GEO RNA-seq study
Resource: http://www.ncbi.nlm.nih.gov/geo/

Up-regulated or higher (498):
Chpf, Gpi1, Scamp1, Lrp1, Ndufv3, Fam162a, Emp3, Rab11fip5, Col12a1, Tle5, Rxra, Tns1, Shisa4, Cited2, Kcnj13, C1qb, Zcchc24, Def6, Adam15, mt-Nd6, Ckb, Phldb3, Chpf2, Uap1l1, Arap2,
Hapln1, Pcyox1, mt-Cytb, Trpv2, Pld3, Pros1, Mpeg1, Inf2, Adar, Ccn2, Lrp10, mt-Nd4, Slc6a8, Laptm4a, Smpdl3a, Tmem140, Pde1b, Stat1, H2-D1, Gabarapl1, Inppl1, Chp1, mt-Co3, Creld1, Mylk,
Mtss1, Fcgr2b, Crip2, S100b, Map1lc3b, Col10a1, Stat3, Tex264, Tmbim1, Mybpc2, H2-T23, Nudt9, Saraf, Csrp1, Ogdh, Serpine1, Mcam, Slc25a34, Tbc1d10a, Psmf1, Ctsl, Reep5, Lgals3, H2ac18, Ctsh,
Fgf1, Oca2, Dusp3, Fam174b, Gyg1, Tnfrsf1a, Mvp, Sh3bp4, Rnf128, Bltp2, Adamtsl4, Pcolce, Lgi4, Plod1, Tgfbr2, Dhx58, C1qc, Gns, Atp9a, Sdc4, Adss1, Gsn, Ucp2, Mbp, Dnaaf9,
Cadm4, C1qa, Gstp2, Anxa5, Ttyh2, H2-K1, Sdc3, Sema3b, Slc45a2, Gng11, Prnp, Grcc10, L1cam, Rtkn, Tmbim4, Pfkl, Ndufa13, Hadhb, Deptor, Rab31, Snap47, Zfp385a, Gpc1, Trim30a, Gm29216,
Susd6, Slc12a7, Irf9, Ephx1, Cd151, Furin, Scml4, Ero1a, Tbc1d9b, Abca1, Sphk1, Cdkn1a, Tmem63b, Sptbn1, Ctsb, Tmem176a, Parp14, Espn, Dtna, Selenop, Endod1, Mlph, Fkbp14, Mxd4, Tcirg1,
Znfx1, Gabarap, Tnfrsf11b, Dnai1, Pdrg1, Fth1, Mtrnr2l7, Pygm, Niban2, Bfsp2, B2m, Ncald, Col1a1, GM10800, Hgsnat, mt-Nd5, Ifit1, C4b, Dennd5a, Ak4, Vim, Selenom, Crlf1, Pbxip1, Tex261,
Gm42927, Trp53inp1, Aebp1, Sidt2, Litaf, Slc27a4, Dpp7, Cpt1c, mt-Nd2, Eng, Phldb1, Osmr, Gm2a, Nkain1, Cep170b, Samd9l, Irgm1, Nceh1, Sod3, mt-Nd4l, Grn, Cst6, Ifitm3, Ablim1, C2,
Arrb1, Myadm, Shisa5, Lpin1, Man2b1, Lcp1, Csad, Abhd4, Ca9, Rsad2, Gas6, Lbh, Inka2, Ehd3, Hdac11, Cyfip2, Rab17, Os9, Sash1, Itm2b, Glmp, Anxa4, Cd68, Hexa, Smpd1,
Lgals1, Bgn, Tmod1, Elf1, Dkk3, Tent5a, Hspg2, Lgmn, mt-Nd1, Tubb2a, Scarb2, Slc66a3, Ahnak, Ccl6, Mt2, Txndc12, St6gal1, Tacc1, Gramd1b, Ecm1, Myof, Rab5b, Fgfrl1, Plin2, Myo18a,
Scn1b, Cav1, Efhd2, Vamp5, Mc1r, Ctsa, H2-Aa, Serping1, Rtl8a, Clic1, Pcdhgb2, Atp2a1, Hk1, Ndrg4, Trim25, Xaf1, Grina, Steap3, Plekhb2, Arsa, Ifit3, Pltp, Acox1, Slc44a2, Timp1,
Phlda3, Mapk8ip1, Sparc, Fcgrt, Slc6a17, Ltbp2, Loxl2, Tcn2, Cd74, Prr13, Gstp1, Bst2, Parp10, Atp6v1f, Mpz, Lox, Gstm2, Lipa, Ypel5, Lhfpl2, Pygl, Cp, Exoc4, Atp6v0a2, Slc38a12,
Pttg1ip, Ifitm2, Plec, Rhod, Cd81, Atp13a2, Ccnd3, Rgmb, Retsat, Tmem176b, GM10718, Atp6v0e, Bscl2, Klhl30, Cflar, Cdhr4, Pik3ip1, Timp2, Fkbp9, Sesn3, H13, Tpp1, Atp6v0e2, GM10801, Tmsb10,
Capg, Apoe, 5031439G07Rik, Stom, Ptgds, Hp, Adam8, Tmsb4x, Thbs1, Rigi, Cdk5rap2, Irf7, Ctsd, Nipal3, Ak1, Pink1, Laptm4b, Tnfrsf9, Tspan3, Pam, Eeig1, Lgals3bp, Gba1, Slc39a13, Sparcl1,
Abhd12, Gm28438, Zfand3, Slc9d1, Man2b2, Emilin1, Mmp2, Plekhm1, Atp6ap1, Laptm5, Vwa5a, Tmem43, mt-Co2, Fndc3b, Pmm1, Ass1, Adgrg1, Pakap, P4hb, Cyp2j6, F13a1, Parp12, Gfap, Tspan17, Usp18,
Col18a1, H2-Eb1, Gpnmb, Enpp5, Mlana, Mmp12, St3gal1, Cryab, H2-T22, Mfsd11, Mapre3, Psmd8, Zbtb4, Parp3, Slc48a1, Zmat3, NAT6, Arf3, H1f2, Hpse, Spp1, Cav2, Thbs2, Plekhb1, Ehd4,
Dcxr, Miga2, Ctss, Trf, Ptp4a3, Tapbp, Rnf181, Serpina3n, Atosb, Oas1a, Yipf3, Ahnak2, Pon2, Hsd17b11, Myh4, Tmem59, Irgm2, Fuca1, Gapdh, S100a11, Clu, S100a6, Rnasek, Pkp2, Map1lc3a,
Anxa2, Cd63, Jund, Cald1, Cttn, Ccnd2, Cmtm3, Fn1, Snx1, Adamts1, S100a1, Dynll2, Paqr7, Gjb2, Bnip3, Eci2, Ndrg2, Ccng1, Trp53inp2, Ccnd1, Arl6ip5, Tspan4, Rhoc, Col1a2, AC149090,
Vamp8, Selenow, Lgals9, Psap, Fbn1, Plekhm2, Agt, Cpq, Ca6, Ppp1r18, Slc4a8, Mt1, Cst3, Synpo, Mfge8, Pgm2, Ddr1, Acvrl1, Mgll, Col2a1, Ly6e, Aldh2, Tnfrsf12a, Ifit3b, Ptprm,
Capns1, Anxa6, Pla2g2e, Dmpk, C3ar1, Itm2c, Bcl2l1, Ifi27, Rtn4, Zbtb7b, Syngr1, Tgoln1, H2bc4, Fblim1, Cited1, Apod, Sulf2, Gpd1, Rtp4, Serinc3, Hyal1, Gm28439, Bsg

Down-regulated or lower (495):
Sumo2, Phgdh, Epha3, Rpl7, Rpl15, Xpo1, Hnrnpab, Ppp1cb, Eef1b2, Ywhab, Hnrnpk, Slc25a3, Ddx39b, Sub1, Plxna1, Ttc3, Srsf1, Hspa8, Ddx5, Rpl29, Eps8, Selenot, Rrm2, Cct7, Pgk1,
Rps15a, Sf3b2, Cdk4, Lima1, Rps7, Cct8, Anp32e, Cfl1, Arf1, Tomm20, Rrm1, Tpm1, Ewsr1, Pfn1, Rpl28, Racgap1, Hint1, Rpl13, Scd1, Purb, Tra2b, Rps13, Sgip1, Hba-a2, Rps3a1,
Ssrp1, Qki, Ppia, Kpnb1, Dct, H2az1, Cdk2, Mcm6, Ccnb1, Eif1, Lmnb1, Hmgn1, Ube2d3, Smarca5, G3bp1, Mitf, Scpep1, Ssr1, Rplp0, Slc38a1, Fdps, Cct5, Aars1, Rps21, Srsf2,
Rad23b, Hmgcr, Papola, Slc25a5, Akt1, Pds5a, Naca, Rpl17, Anapc1, Tuba1b, Morf4l1, Hspd1, Strap, Hnrnpa2b1, Ptbp3, Rps4x, Hnrnpa3, Rps3, Dst, Larp4, Hbb-bt, Rpl12, Rpl26, Tpm4, Hk2,
Rac1, Prrc2a, Pcbp1, Fus, Shmt2, Ca14, Slc7a1, Iars1, Trip12, Ywhae, Hmgb2, Kpna2, Phb2, Eif4h, Rpl36, Ptp4a1, St13, Rlim, H3f3a, H1f0, Rap2b, Hbb-bs, Mybbp1a, Ldha, Chchd2,
Snrnp70, Slc24a5, Rpl31, Fkbp4, Dhx15, Prdx1, Rps23, Mki67, Nap1l1, Gask1b, Calr, Maz, Gdi2, Vdac1, Hdgf, Eif5a, Serpinh1, Actb, Tnks2, Actg1, Nono, Rps20, Wdr31, Ptges3, Naa50,
Matr3, Abce1, Oxct1, Ddx1, Atp5pb, Ckap5, Srsf3, Ssb, Cyp51, Ptbp1, Cbx3, Ppp1r15b, Lars2, Pabpc1, Hmgcs1, Aldh18a1, Gtf2i, Ywhaz, Sf1, Caprin1, H3f3b, Sf3b1, Tpr, Mcm5, Nedd4,
Raly, Hnrnpa1, Eprs1, Fasn, GM9864, Atp5f1a, Prpf8, Lrrc8d, Eif4g2, Vcp, Ccna2, Ipo7, H2-T27, Insig1, Rpl10, Ppp1ca, Rpl18, Rps10, Cnot6, Srebf2, Hnrnpf, GM10040, Cd44, Ran, Flna,
Nr4a3, Pkm, Atp1a1, Atp6v1g1, Rps26, Rpsa, Rps7-ps3, Rpl23, Ubb, Prpf40a, Eif3b, Rpl4, Thrap3, Ddx6, Rcc2, Anp32b, Nckap1, Noct, Rpl14, Hnrnpm, Eif2s2, Eif3e, Ybx3, Dusp4, Cdc42bpb,
Set, Sfpq, Hsp90b1, Acsl3, Cct4, Adgrl2, Hnrnpd, Cct3, Hnrnpa0, Snd1, Col4a1, Gnas, Mthfd2, Hnrnpc, Ago2, Chd4, Hspa5, Rps14, Khdrbs1, Txnrd1, Rpl19, Cnbp, Khsrp, Gnb1, Ctnnb1,
Trpm1, Acat1, Slc7a5, Rpl21, Slco1a6, Srrm2, Pdia6, Rpl5, Rpl13a, Rpl3, Prelid1, Anapc5, Nopchap1, Tubb5, Pcbp2, Rps9, Ddx3x, Rps25, Tardbp, Nucleolin, Eif4g1, Calm2, Ugp2, Hyou1, Tmed10,
Rpl32, Gtf2h1, Msn, Parp1, Rack1, Npm1, Eif4a1, Arhgdia, Ncapd2, Pdia3, Hnrnpl, Prmt1, Cbx5, Dync1h1, Kif24, Ranbp1, Nop58, Alyref, Ube2s, Cnot1, Fam120a, Mcm3, Rpl27, Larp1, Rpl7a,
Rpa1, Idh2, Msmo1, Rplp2, Rangap1, Rps12-ps3, Itgb1, Rps23-ps1, Rps27a, Hspa9, Fubp1, Atf4, Adam12, Rbm3, Hspa4, Wdr1, Hmga1, Bzw1, Canx, Paics, Ppp1cc, Coxfa4, Tfrc, Acly, Pa2g4,
Rab3gap1, Rps5, Rbbp4, Eif4b, Atrx, Calu, Rpl18a, Rpl6, Atp13a3, Ybx1, Snrpb, Hsp90ab1, Ssr3, Syne2, Cltc, Rps19, Tmpo, Rps8, Mrfap1, Nup205, Ppp2ca, Tpm3, Sf3b3, Vat1, Rps6,
Trim28, Pdap1, Hnrnph1, Top2a, Gars1, Tpt1, Smad5, Ptma, Mknk2, Rps18, Sptan1, Calm1, Rps15, Rpl9, Txn1, Hba-a1, Eno1, Rpl35a, Mtdh, Stt3a, Nme2, Hspe1, Eef1a1, Uhrf1, Rpl11,
Ankrd11, Nars1, Mbnl1, Tkt, Pcna, Tnpo1, Rps11, Taf15, Oat, Btf3, Ddx21, Rpl41, Stox2, Magt1, Slc38a2, Serbp1, Myh9, Gspt1, Hnrnpul1, Rpl10a, Hectd1, Cct2, Ddb1, Atp2a2, Rpn1,
Asns, Rps2, Nsd2, Gm15500, Rps27, Slc25a4, Nckap5l, Fem1b, Hsp90aa1, Gm10275, Actr3, Smc4, Map4k4, Etf1, Tm9sf3, Fads1, Prkar1a, Csde1, Rapgef2, Mcm2, Rpl24, Psat1, Gm5641, Nup210, Bpnt2,
Rps29, Sec61a1, Amotl1, Rad21, Dnmt1, Rpl8, Rpl23a, Patj, Eif2s3x, Eef1g, Dhx9, Slc3a2, Syncrip, Eif5, Atp5f1b, Eif3c, Rpl30, Smarcc1, Mtpn, Rps16, Eef2, Rpl35rt, Atp5mc3, Csnk1a1, Rps24,
Suz12, Sars1, Nucks1, Psmd2, mt-Atp6, Arf6, Hdlbp, Odc1, Ets1, Met, Atad2, Pdia4, Tcp1, U2af2, Eif3a, Rdx, Stip1, Ywhaq, Ipo5, Tyrp1, Srsf6, Rpl27a, Hnrnpu, Tpi1, Psma3,
Rpl34, Rpsa-ps10, Oaz1, Scd2, Rps17, Rhoa, Mif, Pebp1, Eif2s1, Rpl37a, Pum2, Immt, Hmgb1, Tmed2, Cdv3, Pgam1, Rplp1, Mcm7, Hmgn2, Ftl1

Study: GSE71491
